Organism: Homo sapiens
Source: Enrichr library LINCS L1000 Chem Pert Consensus Sigs
Set type: genes differentially expressed after treatment with a drug or compound
Resource: https://maayanlab.cloud/sigcom-lincs/#/Download

Up-regulated or higher (243):
GAS1, NFAT5, COPS6, TMEM176A, TPD52, NID2, PLEKHM1, UCHL1, KLK12, ITM2A, CROT, MCM7, RESF1, LPXN, SNX19, PSMB3, IKBKE, TMX4, THYN1, PBX3, TBC1D8, MBP, IFT52, CLCA1, ISYNA1,
MLF1, LONP2, ACAT1, CDH17, SYBU, KCNJ2, HMGB2, FMO2, TCL1A, CHCHD7, TFF3, IL2RG, STUB1, TMEM260, CELF2, UPF3B, MUC2, AHCYL2, LCK, ZBTB10, ZNF264, TRAF3, BPIFA1, TIMM17B, AKR1C1,
FOXG1, CPQ, CLDN3, KIF3A, PMEL, ASXL1, SSX1, CD14, TIMM8B, DMAC2L, TCF4, CCZ1B, BNC2, TPD52L2, CASD1, SSBP2, MZB1, DPYSL2, CYBA, LAMP5, EXOC1, CXCL13, LPAR1, ACAD8, DNTT,
MTUS1, PTPRN2, MSANTD2, KIN, TBC1D12, CD3E, ORC5, SCAND1, NPIPB3, TMEM70, JAM3, STYXL1, ZNF586, EPHB2, COL6A1, THSD7A, CD79A, NYNRIN, RELN, NAT1, AUTS2, MAGED1, LRIG1, SRPK2, ATP8B1,
DDHD2, PDGFRL, KLHDC10, LYN, GAB2, TFPI2, FRMD4B, CTSK, GPA33, ATP6V1F, CRYBG3, HOXD1, SLC26A2, PEG10, CCDC86, BLNK, NDUFB7, NAMPT, TECR, CRY1, PTTG1, IGLL1, SLC46A3, ACTR6, FOXD1,
HCLS1, CNOT4, PTBP3, MEOX2, IPO13, DOCK9, TCTA, CKS2, PELI2, LAMB1, RCAN2, HOXC6, FIS1, LRRC37A3, ZC2HC1A, FGL1, IGFBP6, ZG16, BSPRY, CHD7, CFTR, MYB, STEAP1, IKZF1, LEF1,
TECPR2, COL6A3, PRPF4, ALDH2, GPX2, MUC5B, TUBB2B, KLK6, MYC, PAX5, PDCD4, RAPGEF5, TRRAP, MMD, PHF20, NOX1, STXBP2, IRF4, ATP10B, MAF, STK39, PEX1, SEC24B, COL5A2, SRGN,
HTRA1, TMEM131L, ZFPM2, CPT1A, NR3C2, HP, CD9, SHTN1, MYO5C, LYPLA1, PRKAR2B, SLC12A2, FCGBP, SYT1, GPM6B, TENM4, CLIP2, AGO3, CHL1, CCL19, MTERF3, PPP1R13B, SH3TC1, EFEMP1, CPD,
ING3, ZSCAN18, AKR1C2, PAN2, AFF1, TMEM176B, ABAT, ENOPH1, MXRA5, ZKSCAN1, GALNT2, EFNB2, WASHC3, NMRK1, PCDH9, PHYH, ZNF423, TGFBI, NBEA, LAPTM5, AEBP1, POU2AF1, TWIST1, PLA2G2A, LRRC15,
RAP1GDS1, WSB1, ANKRD28, GEM, SPRY2, NDUFB1, PTPRD, SASH3, RSRP1, BACH2, FKBP3, RHOH, TMEM168, CILP, CRIP1, MAL, SGCE, PDGFD

Down-regulated or lower (246):
PCSK1N, SLCO3A1, CXADR, SFN, LMO4, FOSB, ARNT2, HEXA, KRT6A, NPTXR, RNF128, ANPEP, FCER1A, ORC1, KRT23, ERF, DGKZ, ANXA4, LTBR, FNDC3B, PTK7, TENT5A, BID, TNC, CD83,
CD59, RBM34, IL17RB, CCK, WFDC1, KRT16, SERPINH1, FST, MYBL1, ACP2, CADM1, MSMO1, FLNA, CAV1, SLC17A3, NT5E, NID1, MT1G, MCL1, MT1M, LMOD1, TACSTD2, RADX, PEA15, PTP4A1,
NRGN, HSPB8, BEX1, SLC47A1, DNAJA3, ALCAM, VNN1, DAXX, CHRDL1, AK4, TM4SF1, NR2F1, PDLIM2, PDIA3, ADAT1, NPR3, GSTM3, PERP, KIF23, PLAC8, PDZK1IP1, RBMS1, INAVA, DPYS, GSTA1,
DES, KRT14, FABP4, ACTB, COL7A1, NUPR1, OASL, SDC4, MAN2A1, RBP1, SERPINB2, VCL, FKBP10, CSTA, M6PR, MEX3D, OSBPL10, CDH13, FBP1, AQP3, TPM2, LYPD3, SLC6A14, GABRP, CDCA3,
RAB38, P3H2, S100A2, IFI16, LEPROT, RAB21, LAMA3, YTHDF1, KCNG1, CTSE, RAD23B, FXYD3, KRT5, ORM1, RNF167, PGC, CDKN1A, RAMP1, ABLIM1, KCNK3, MGLL, PMEPA1, TEAD4, CALML5, ADAMTS5,
TFPI, CRYBG1, TMEM45A, PRKACB, IFRD2, TNNC1, LY6E, CDH3, IDO1, PTN, KRT8, RNASET2, IVNS1ABP, E2F2, ZNF768, SNAP25, CRYM, PCSK5, GATA2, SERPINB5, P4HB, HOPX, TNFRSF11B, SEZ6L2, TMEM158,
TFF2, GRB7, FRY, GYG1, FOLR1, ALDH1B1, ANXA10, HSD17B2, SLC6A8, AQP1, COPS7A, FZD5, APOBEC3B, CX3CL1, OBSL1, CCL8, LDLR, UGT2A3, SET, TCN1, IL32, HOMER3, ANTXR1, CNN1, RBPJ,
NDRG2, WNT5A, TNFRSF1A, HS2ST1, KRT7, CASP10, TPH1, DLX5, TPI1, MACF1, PSCA, CA9, KRT17, SORBS2, SHISAL1, INSIG2, SUB1, LSR, DHCR24, PPL, RTN2, ENPEP, PLEKHA5, GRIA2, GDPD5,
DRAM1, TNS1, SCD, S100A7, FGFR3, LY6D, SULT1C2, LAPTM4A, CCDC198, CA2, PIEZO1, ALB, RRS1, SNX10, SLC1A1, IFI44, CEBPB, MMP7, TBX2, MAP3K7CL, SLCO4C1, MT1F, LITAF, RAD51AP1, UBE3C,
KYNU, WIF1, BCAT1, DENND1B, PHB2, MLF2, ALPL, SPHK1, PDE4B, CLIC3, HPD, CAMK2N1, EPS8, CPE, GSDME, KIF20A, TNFSF10, CLDN18, STAT3, IL1RN, EEF1A2

Gene list: Matrine
